Gene set: Genes Changed In Medulla Of 18 Week Old WT Mice Vs Atxn 1 154Q/2Q Mice Both Treated With Vehicle GSE114674
Species: Homo sapiens
Database: Enrichr library HDSigDB Human 2021
Study: GSE114674
Set type: gene signatures collected for Huntington's disease research
Resource: https://www.hdinhd.org/

Genes (20):
ARSG, CLMN, COL11A1, CORO6, ELOVL7, ERBB3, FGFR2, H2AZ1, HIPK2, KLHDC7A, MAP3K19, MEG3, MEG8, MT-CO2, MYO5B, NGFR, NHSL2, NWD1, PLAC9, PTGES3
